Gene list: Burkholderia pseudomallei_mouse_blood_GSE61106_microbe:283
Species: Mus musculus
Database: Enrichr library Microbe Perturbations from GEO
Study: GSE61106
Set type: genes differentially expressed after infection
Resource: http://www.ncbi.nlm.nih.gov/geo/

Up-regulated or higher (407):
Pgcka1, 1600014C10Rik, 1810055G02Rik, Ifit1bl2, Resf1, Chlsn, 4732465J04Rik, 4930599N23Rik, 4933412E12Rik, 9130230L23Rik, 9930111J21Rik2, Coxfa4l3, Acer3, Acod1, Acta2, Adam9, Adamtsl4, Adap2, Adgrg3, Adora2b, Agtrap, AI607873, Aif1, Alas1, Ambp,
Ankrd22, Anxa1, Anxa9, Aoah, Arap3, Arg1, Arg2, Arid5a, Arl5b, Arrdc4, Asns, Aspa, Asprv1, Atp6v1a, Treml6, B4galt3, Batf, Batf2, BC100530, Bcl2a1d, Bcl3, Bcl6, Birc3, Sp140l2, C1rl,
C5ar1, C5ar2, Calhm6, Camkk1, Casp1, Casp4, Cass4, Ccdc86, Ccl2, Ccl6, Ccl7, Ccno, Ccrl2, Cd177, Cd274, Cd300lf, Cd33, Cd38, Cd93, Cdkn1a, Cdkn2d, Cenpm, Cfap45, Cfb, Chac1,
Chchd6, Chid1, Chi3l1, Chil3, Chil4, Chrm3, Cish, Clec10a, Clec4a3, Clec5a, Clec4n, Clec7a, Cltb, Cmip, Cmpk2, Cndp2, Col4a1, Creld2, Crispld2, Csf1, Csf2rb, Csf3r, Csrnp1, Ctnnbip1, Ctrl,
Cxcl1, Cxcl10, Cxcl2, Cxcl9, Cxcr1, Cxcr2, Cycs, Mydgf, Dck, Dclre1c, Ddit4, Dgat1, Dgat2, Dhrs9, Dhx58, Dmkn, Dram1, Dusp1, Dusp16, Dynlt2b, Efemp2, Egr1, Eif2ak2, Enpp4, Erc2,
F10, F7, Fas, Fblim1, Fbxw17, Fcer1a, Fcgr2b, Fcgr4, Fgl2, Fgr, Fkbp5, Flot1, Fpr1, Fpr2, Fuom, G0s2, G6pdx, Gadd45g, Galm, Gbp10, Gbp2, Gbp3, Gbp7, Gca, Gcnt1,
Gfpt2, Ggct, Glipr2, Glrx, Gvin-ps2, Iigp1c, Gm5150, Csta3, Cstdc4, Gm5533, Gmppb, Lilrb4b, Gpld1, Gpr141, Gpr146, Gpr35, Gpr84, Gsdmd, Gsdme, Gspt2, Gyg1, Gk, H2-T24, Hcar2, Hdac4,
Hk3, Hlx, Hp, Hspa5, Id1, Ier3, Ifi204, Ifi205, Ifi35, Ifi47, Ifih1, Ifitm2, Ifitm5, Ifitm6, Ifnlr1, Igfbp6, Igfl3, Igsf6, Iigp1b, Il13ra1, Il15ra, Il18rap, Il1a, Il1b, Il1r2,
Il1rap, Il1rn, Il27, Il6, Irf1, Irgm1, Irgm2, Jaml, Jdp2, Jun, Kcnj2, Kdm6b, Khdc3, Klhl2, Klra17, Krt86, Lacc1, Lbp, Lcn2, Lcp2, Lhx1, Lilrb4a, Lmnb1, Aatk, LOC432459,
Lrg1, Lrp11, Lrrc25, Lst1, Ltb4r1, Ltbr, Ly6c1, Magohb, Map3k6, Mapk13, Marcks, Marco, Mbd1, Me1, Mettl9, Slc49a3, Milr1, Mlf1, Mlkl, Mmp25, Mmp9, Ifi211, Mocos, Ms4a6b, Ms4a6c,
Ms4a6d, Ms4a8a, Msrb1, Mt2, Mvd, Mvp, Mxd1, Myd88, Nampt, Nfkbia, Nherf4, Nipa2, Nlrp12, Nnmt, Noc4l, Noct, Nod1, Nt5dc2, Ntmt1, Oas1b, Oas3, Oasl2, Olfml2b, Osm, Otud3,
Parp10, Parp12, Parp14, Parp9, Pdpn, Pex11a, Pfkp, Pglyrp1, Pgs1, Phf11a, Phf11d, Pi16, Pira11, Pkm, Plau, Plod3, Pls3, Plscr1, Pnp2, Ppa1, Ppp1r18os, Ppp1r3b, Ppp1r3d, Pram1, Prok2,
Prr15, Prr5l, Prss35, Prtn3, Psat1, Psmb10, Psmb9, Psme2, Ptafr, Ptp4a1, Ptpn1, Rab27a, Rab44, Ralb, Reck, Retnlg, Rgcc, Rhou, Rnase2a, Rnf213, Rpf2, Rrbp1, Rtp4, S100a11, S100a9,
Saa3, Samhd1, Sbno2, Scgb1a1, Scimp, Scnn1a, Scrg1, Sema4a, Serpina3g, Serpina3n, Serping1, Sfxn5, Sgcb, Sgms2, Sh3pxd2b, Siglec1, Siglece, Sirpb1a, Slc12a9, Slc15a3, Slc2a1, Slc2a6, Slc31a2, Slc36a1, Slc52a3,
Slc68a1, Slfn1, Slfn2, Slfn4, Snx1, Snx10, Snx18, Socs3, Sorl1, Sphk1, Spint1, Spp1, Srgn, Stab1, Stat2, Stat3, Stfa1, Stfa2, Stfa2l1, Sycp2, Tacstd2, Tap1, Tarm1, Tex14, Tgm1,
Tgtp1, Timp1, Tlr13, Tlr2, Tlr6, Tmem140, Tnf, Tnfrsf1a, Tnfsf14, Tns3, Tpcn2, Trafd1, Trem3, Trim30b, Trim30d, Tspan13, Tspo, Ttc39c, Txnl4b, Ubtd1, Upp1, Usb1, Usp18, Vdr, Vmp1,
Wars1, Xbp1, Xdh, Xkr8, Zbp1, Zfp281, Zfp36

Down-regulated or lower (193):
1110028F11Rik, 1110059G02Rik, 1110059G10Rik, Cfap96, Gm32819, 2610035D17Rik, 4930426D05Rik, 4930523C07Rik, Bnip5, 5330403D14Rik, Slc9a7, Mir181a-1hg, A830080H07Rik, Acss1, Akap12, Akap17b, Akr1c18, Appl2, Aqp9, Nat8l, Asz1, Atosa, Atp1b1, Atp2a3, Axin2,
B3gnt8, BC051142, Bcl11b, Bfsp2, Card11, Cav1, Cbx7, Cbx8, Ccdc88c, Ccr7, Cd19, Cd2, Cd209a, Cd209d, Cd28, Cd300lg, Cd3d, Cd3g, Cd55, Cd72, Cd79b, Cd8b1, Cdkn1c, Cdkn2b, Cep89,
Cercam, Chrnb1, Chst3, Cirbp, Cited4, Clec2i, Cpm, Cryl1, Ctsw, Cxcr3, Cxcr5, Cyb561a3, Zfp781a, D130062J21Rik, D930048N14Rik, Dbp, Ddx25, Dennd6b, Diras2, Dkkl1, Dnase1l3, Ebf1, Ehd3, Ell3, Engase,
Eomes, Ephx1, Etv1, F2rl1, Fam167a, Fam184b, Fcer2a, Fcgrt, Fchsd2, Fcmr, Fosb, Foxo1, Foxp1, Foxq1, Gimap7, Gm14964, Nicol1, Gnb3, Gpr174, Gpr34, Grap, H2-Oa, H2-Ob, Hdac7, Hgd,
Hmga2-ps1, Hpgd, Hspg2, Hyi, Icos, Igfbp5, Il4, Il4i1, Il9r, Irf4, Izumo4, Jakmip1, Kctd14, Kif21b, Klhl14, Klhl3, Klra1, Klra7, Klri2, Kynu, Lmntd2, Lpcat1, Lrrc8a, Ltb, Ly6d,
Lynx1, Man1a, Map2k6, Marveld1, Mtcl2, Mtss1, Mxd4, Mzb1, Neurod4, Nid1, Nr1d1, Ocln, Oosp1, Oosp2, Pafah1b3, Parvb, Pde7a, Pea15a, Peg13, Pkd1, Polm, Pou5f2, Ppfibp2, Prg2, Ptprcap,
Pxdc1, Rapgef4, Rasl10a, Rasl12, Rhbdf1, Rims3, Rtn4rl1, Samd10, Scd1, Scgb1c1, Scml4, Sh2d6, Siglecg, Skap1, Slc27a2, Slc27a3, Slc46a3, Spib, Srpk3, Sspn, St6gal1, Stac2, Stap1, Stard9, Stx1a,
Tbxa2r, Tecpr1, Tmem108, Tmie, Tmprss13, Tnfrsf13c, Top2b, Tppp, Trat1, Tubb1, Vegfb, Vmac, Vpreb3, Wdr6, Yap1, Zbtb32, Zfp956, Zhx2
